Organism: Homo sapiens
Source: Harmonizome dataset Tahoe Therapeutics Tahoe 100M Perturbation Atlas
Set type: drug perturbation
Association: gene-drug perturbation associations by differential expression of gene following drug perturbation
Measurement: gene expression by RNA-seq

Increased expression (100):
FN1 NRG1 HMGA2 MT2A GAPDH CYP1B1 ASPH EXT1 PTGS2 TMSB10 NDRG1 FTL ITGA1 VCL FTH1 SOX4 ITGA2 HIPK2 PHLDA1 DCBLD2 GLIS3 TMEM156 LOC102724023 LOC112694756 OSMR
GBE1 GRB10 LOXL2 EFNA5 TPI1 HSP90AA1 STC2 ENO1 H1-0 ENO2 MYH9 ZC3HAV1 IFI27 NRP1 CDH11 NTN4 YWHAZ PITPNC1 PLCB1 LIMCH1 HLA-A B2M ATP2B1 PDE4D TFPI
EGR1 HMGA1 NPAS2 LTBP1 DUSP6 LMNA RAI14 TRIO HLA-B ERRFI1 TOP1 RPS19 RASAL2 SYT1 S100A6 ETV1 ITGA3 AKAP12 FNDC3B IFI16 PKM PGK1 FOXP1 YBX3 BASP1
CAPN2 TBC1D8 ABCA1 TXNIP MRPS6 TMSB4X IFI6 PLIN2 MAP1B PDLIM5 MBD5 TTC28 GLUL WSB1 TNNC1 KCNMA1 SVIL DDX5 ACTN4 PHC2 DOCK5 RPL36 ANGPTL4 CAMK1D BZW1

Decreased expression (100):
HSP90B1, CXCL8, PTMA, GOLGA4, HSPA5, SUCO, HILPDA, RPL35A, SOD2, PDIA3, RNF145, RPS25, PABPC1, COG5, LCORL, CALR, NPM1, POLR2A, RPS6, HELZ, NEK7, RICTOR, PDIA6, RLF, RPS23,
WDR45B, UBA6, PPP1CB, NUP58, IRAK3, ZCCHC7, RPL38, CEP350, TPT1, SPTBN1, PUM2, WAC, NAP1L1, RHEB, ERO1A, QKI, DNM1L, CD109, OTUD7B, ELF2, NOP58, XPO1, CANX, RAB6A, ADAM9,
BTAF1, DHX15, ARRDC3, FOXJ3, RAB8B, RPL36A, PICALM, FXR1, ETNK1, MAP1LC3B, MAP4K5, USP53, EIF1, RPS16, UBR5, CENPF, ARID4B, UHMK1, PNISR, TENT2, RPS24, FHIP1A, RPS11, OGA, LUC7L3,
CHCHD2, HSPA9, AHCTF1, MARK3, RBPJ, RPL7A, IARS1, PPP1R15B, HUWE1, TFG, PTGES2, SRP54, ZNF451, ANKHD1, COPA, TPD52, PLEKHB2, ARID2, PPP3R1, GFPT1, RYBP, UVRAG, GOLPH3L, TNFAIP2, PPP2R2A

Gene set: Allantoin_SW 900
Allantoin perturbation in SW 900 cell line (Tahoe Therapeutics)
